Organism: Mus musculus (genes given as human orthologs)
Source: ChEA3 benchmark signatures
Content: genes that go up after a single transcription factor is knocked out, knocked down or overexpressed (GEO study)

Genes (327):
PSMD14, ATAD3A, PGD, PA2G4, UQCRC1, FFAR2, M6PR, MAPKAPK2, SLC25A5, ALDH9A1, CLPTM1L, HDC, NUP210, LARP1, NDUFV1, MESD, UQCRFS1, GARS1, PDIA6, SNRPD2, COX7A2, XBP1, XPNPEP1, CTSD, SRP68,
MDH2, LACTB, IGSF8, RRS1, HSP90AA1, ARHGDIB, IDH3G, SAMM50, CD48, TUBA1A, SNX17, RWDD1, YARS1, PKM, H2AZ1, PSMD13, MPO, ATP6V0D1, NDUFA9, AARS1, PSMD2, CDK1, SNRPE, MCM5, PSMA3,
TPI1, AARSD1, NAA20, EIF6, TIPIN, NARS1, IGFBP4, MMP8, PHGDH, NDUFA8, CLNS1A, UQCRC2, GAPDH, PRPF19, AP3S1, LDHA, RUVBL1, PSMB5, GOT2, COPA, IPO7, HAT1, LAP3, SDHB, SPCS2,
TDG, DDX1, TRAP1, HADHB, COX5B, PSMA5, AHCY, SLC25A3, NUCB1, AAMP, FLNB, PGAM1, GNL3, PTMA, COX4I1, PGK1, PCCA, MANF, LYAR, APEX1, BAG1, RPN2, ALG5, PPP1CA, TIMM50,
CST7, ESD, TBCD, NME2, NDUFV2, MYBBP1A, CLEC7A, MRPL47, PLOD3, MED8, SLC25A4, COPZ1, PSMC3, PSMD1, BOP1, ATP5PF, TMED9, TARS1, MRPL58, PPA1, F13A1, FUT8, POLR2L, CPA3, MS4A3,
TKT, UBA52, CETN3, LRRC59, RBM3, CCT3, SDHA, DDB1, CACYBP, NUP37, CLTA, EMB, YBX3, EEF1D, NOP56, DBI, PPM1G, LAMP1, CTSG, C1QBP, SCARB2, CCZ1, YWHAE, PDCD6, RRP15,
GCSH, CYC1, TJP1, FEN1, LBP, GPX1, F2R, ANAPC5, GUSB, RPL6, ANP32E, CDC123, PAICS, NDUFA12, RNF10, ATP5PO, FBL, CLP1, PIGQ, APRT, PSAT1, PFKL, PEBP1, NSUN2, DNAJC10,
MICOS10, PRDX1, GRN, CALR, NDUFB8, UBE2L3, ATP1B3, GLOD4, XPOT, GALK1, MOGS, PLAC8, GAR1, DDX39A, RPS27L, PSMD12, SYCE2, TUBA4A, DCAF13, LONP1, COX5A, NAPSA, MUC13, NME1, LGALS1,
HINT1, RPA1, P4HB, TYROBP, ANXA5, HSPD1, ADH5, SUCLG1, SSR1, COX6C, NHP2, BCAP29, TMEM147, NSF, CCNA2, TSPO, PRTN3, DNAJC8, ASF1B, IDH2, EIF4A3, RAD23B, YBX1, TRIP13, NFS1,
ILK, RARS1, TIMM23, PSMB7, UCHL5, EIF3B, PARK7, TGFBI, AIFM1, ATP6V1B2, IFITM1, TIMM10, PSMA2, ATP5F1A, LIG1, PPIA, CTSZ, NPC2, REXO2, EIF3G, PFDN6, VIM, HDGF, ITM2C, ISCU,
GART, SLC3A2, PRPS1, CTSS, CCT2, PSMB8, MIF, ETFB, PSMB4, DRG1, CSF1R, RPL4, HSPA9, CCT5, FKBP2, PSMC2, PSMB6, HEXA, COX6B1, H2BC13, PDAP1, CSF2RBP1, MRPS14, RPL8, UQCRB,
HSD17B11, VDAC2, QDPR, SELL, PSMA4, ANXA3, VCP, EIF4G1, KARS1, CDK2AP1, TRIM28, NUDC, RPN1, SELP, CHCHD4, NDUFB3, FLOT2, CYCS, TPM4, PHB1, CCT7, RNF149, AHSA1, HAUS1, ATP5PD,
ACO2, HMGN1, AKR1A1, HSP90AB1, MRPL13, EIF5A, ATP5F1B, UCK2, PPP2R1B, HSPA5, ATP5F1C, KLHL5, NDUFS2, NDUFB6, HSPE1, HP, DSTN, PARL, CSE1L, KPNA2, NDUFS6, CDK4, GLUD1, ATP5MC3, COP1,
POLR2M, UGT1A10

Experiment: GFI1 KO MOUSE GSE20282 CREEDSID GENE 174 UP
